LJP008 HEPG2 24H-(+)-JQ1-0.12
Homo sapiens, Enrichr library LINCS L1000 Chem Pert

Set type: genes differentially expressed after treatment with a drug or compound
Resource: https://clue.io/

Up-regulated or higher (40):
ATP1B1, ACVR1, BTG2, CCN2, MAN1C1, PEG3, BRD4, MMP10, WDR7, FEZ1, CYP1B1, TUBA1A, DLC1, XIST, ATP2B1, CRISPLD2, ID4, COL5A2, BNIP3L, EFNB2, AMFR, RARRES1, ACKR3, TUBB2B, WLS,
H1-2, RPS6KA1, DUSP6, PRKAG2, TMT1A, IKZF1, NMT2, ZSCAN18, CSRP2, HLA-DQA1, SST, UCHL1, EGR1, EZR, DKK3

Down-regulated or lower (42):
- ARPP19 (cAMP regulated phosphoprotein 19)
- BDH1 (3-hydroxybutyrate dehydrogenase 1)
- CA12 (carbonic anhydrase 12)
- CD163 (CD163 molecule)
- CD24 (CD24 molecule)
- CLC (Charcot-Leyden crystal galectin)
- CPA3 (carboxypeptidase A3)
- CRYZ (crystallin zeta)
- CST3 (cystatin C)
- CXCL8 (C-X-C motif chemokine ligand 8)
- DDX3Y (DEAD-box helicase 3 Y-linked)
- EIF1AY (eukaryotic translation initiation factor 1A Y-linked)
- FABP5 (fatty acid binding protein 5)
- FERMT1 (FERM domain containing kindlin 1)
- GPX3 (glutathione peroxidase 3)
- HMGCS1 (3-hydroxy-3-methylglutaryl-CoA synthase 1)
- HPGD (15-hydroxyprostaglandin dehydrogenase)
- HSPB1 (heat shock protein family B (small) member 1)
- IGFBP2 (insulin like growth factor binding protein 2)
- IGFBP4 (insulin like growth factor binding protein 4)
- IL17RB (interleukin 17 receptor B)
- IL1R2 (interleukin 1 receptor type 2)
- KDM5D (lysine demethylase 5D)
- LGALS3BP (galectin 3 binding protein)
- LXN (latexin)
- MAPK13 (mitogen-activated protein kinase 13)
- MFAP2 (microfibril associated protein 2)
- MTA1 (metastasis associated 1)
- MYBPC1 (myosin binding protein C1)
- POLE2 (DNA polymerase epsilon 2, accessory subunit)
- PRKCA (protein kinase C alpha)
- PSMB8 (proteasome 20S subunit beta 8)
- RAP1GAP (RAP1 GTPase activating protein)
- SLC27A2 (solute carrier family 27 member 2)
- SORBS3 (sorbin and SH3 domain containing 3)
- SOX4 (SRY-box transcription factor 4)
- SPP1 (secreted phosphoprotein 1)
- TGFBR2 (transforming growth factor beta receptor 2)
- TSPAN4 (tetraspanin 4)
- TYMS (thymidylate synthetase)
- UGT2B28 (UDP glucuronosyltransferase family 2 member B28)
- ZBTB20 (zinc finger and BTB domain containing 20)
